Gene list: Tubulin inhibitor 6_NCI-H1792
Species: Homo sapiens
Database: Harmonizome dataset Tahoe Therapeutics Tahoe 100M Perturbation Atlas
Description: Tubulin inhibitor 6 perturbation in NCI-H1792 cell line (Tahoe Therapeutics)
Set type: drug perturbation
Association: gene-drug perturbation associations by differential expression of gene following drug perturbation
Measurement: gene expression by RNA-seq

Increased expression (100):
SIPA1L1, MAGI2, FAM20C, PDE4D, NHS, GRB10, FNDC3B, SMAD3, HIVEP2, LOX, AKAP12, ABTB2, NAV2, CAMK1D, ITPR1, EFNA5, PCBP2, PITPNC1, SDK1, GLCCI1, DST, ITGA2, IMMP2L, DOCK5, AGAP1,
NR3C1, CD44, ARHGAP5, MAP4K4, DCBLD2, TRIO, LHFPL2, NTN4, GBE1, EXT1, AHNAK, ATXN1, LOXL2, ANTXR2, MEF2A, NPAS2, CACNA2D3, MYO10, SEPTIN9, PRELID2, HMGA2, SOD2, CDH13, NRP1, FER,
ASPH, IFI44L, ZC3H12C, NEDD4L, RUNX1, LRMDA, KSR1, TBC1D8, ZSWIM6, PDLIM5, FNIP1, MAML3, SRGAP1, MACF1, HIPK2, EXOC6B, PLOD2, RAI14, PALM2AKAP2, WLS, COL7A1, USP34, NRG1, HNRNPA1, DPYD,
DSCAM, RAD51B, PARP14, MIPOL1, LPP, EGFR, SLC4A7, VEGFC, TIPARP, ZNF638, ASCC3, MSRB3, GPRC5A, TFPI, SLC41A2, VMP1, APLP2, EHBP1, PSD3, LAMC1, SHB, HDAC9, GALNT18, ETV6, RERE

Decreased expression (100):
- TMSB10 (thymosin beta 10)
- GAPDH (glyceraldehyde-3-phosphate dehydrogenase)
- VIM (vimentin)
- FTL (ferritin light chain)
- PTMA (prothymosin alpha)
- RPLP1 (ribosomal protein lateral stalk subunit P1)
- RPL35A (ribosomal protein L35a)
- HSPA5 (heat shock protein family A (Hsp70) member 5)
- NDRG1 (N-myc downstream regulated 1)
- TPT1 (tumor protein, translationally-controlled 1)
- NAMPT (nicotinamide phosphoribosyltransferase)
- IER3 (immediate early response 3)
- EIF1 (eukaryotic translation initiation factor 1)
- RPS24 (ribosomal protein S24)
- MT2A (metallothionein 2A)
- ZMYND8 (zinc finger MYND-type containing 8)
- RPS19 (ribosomal protein S19)
- RPL31 (ribosomal protein L31)
- WSB1 (WD repeat and SOCS box containing 1)
- RPS6 (ribosomal protein S6)
- RPS29 (ribosomal protein S29)
- RPLP2 (ribosomal protein lateral stalk subunit P2)
- S100A6 (S100 calcium binding protein A6)
- RPL34 (ribosomal protein L34)
- BTG1 (BTG anti-proliferation factor 1)
- HMGA1 (high mobility group AT-hook 1)
- S100A10 (S100 calcium binding protein A10)
- TFPI2 (tissue factor pathway inhibitor 2)
- RPS23 (ribosomal protein S23)
- STC1 (stanniocalcin 1)
- TIMP1 (TIMP metallopeptidase inhibitor 1)
- RPL37A (ribosomal protein L37a)
- RPS8 (ribosomal protein S8)
- RPS13 (ribosomal protein S13)
- RPS11 (ribosomal protein S11)
- COXFA4L3 (cytochrome c oxidase associated subunit FA4L3)
- ZFP36L1 (ZFP36 like 1 zinc finger CCCH-type)
- RPS21 (ribosomal protein S21)
- RPL28 (ribosomal protein L28)
- HSP90B1 (heat shock protein 90 beta family member 1)
- SCD (stearoyl-CoA desaturase)
- KDM3A (lysine demethylase 3A)
- NAP1L1 (nucleosome assembly protein 1 like 1)
- RPL32 (ribosomal protein L32)
- RPS25 (ribosomal protein S25)
- MARCKS (myristoylated alanine rich protein kinase C substrate)
- PDIA3 (protein disulfide isomerase family A member 3)
- HLA-B (major histocompatibility complex, class I, B)
- RPL36 (ribosomal protein L36)
- RPS16 (ribosomal protein S16)
- RPL38 (ribosomal protein L38)
- WDR45B (WD repeat domain 45B)
- FTH1 (ferritin heavy chain 1)
- SERPINE2 (serpin family E member 2)
- RPS5 (ribosomal protein S5)
- RPL19 (ribosomal protein L19)
- SLC38A1 (solute carrier family 38 member 1)
- RPL11 (ribosomal protein L11)
- PKM (pyruvate kinase M1/2)
- S100A9 (S100 calcium binding protein A9)
- VDAC1 (voltage dependent anion channel 1)
- IFITM3 (interferon induced transmembrane protein 3)
- SEC61G (SEC61 translocon subunit gamma)
- TAX1BP1 (Tax1 binding protein 1)
- RPL23 (ribosomal protein L23)
- B2M (beta-2-microglobulin)
- MAP1LC3B (microtubule associated protein 1 light chain 3 beta)
- GCC2 (GRIP and coiled-coil domain containing 2)
- RPL12 (ribosomal protein L12)
- GNAS (GNAS complex locus)
- RPL9 (ribosomal protein L9)
- EGR1 (early growth response 1)
- RABGEF1 (RAB guanine nucleotide exchange factor 1)
- PRRC2C (proline rich coiled-coil 2C)
- IFI6 (interferon alpha inducible protein 6)
- RPS27 (ribosomal protein S27)
- PNRC1 (proline rich nuclear receptor coactivator 1)
- UGP2 (UDP-glucose pyrophosphorylase 2)
- RPL7A (ribosomal protein L7a)
- COX4I1 (cytochrome c oxidase subunit 4I1)
- FAM13A (family with sequence similarity 13 member A)
- RPL27A (ribosomal protein L27a)
- RPL37 (ribosomal protein L37)
- ATP5MC2 (ATP synthase membrane subunit c locus 2)
- RIOK3 (RIO kinase 3)
- ELL2 (elongation factor for RNA polymerase II 2)
- ENO2 (enolase 2)
- SRGN (serglycin)
- MAP3K2 (mitogen-activated protein kinase kinase kinase 2)
- RPL36AL (ribosomal protein L36a like)
- PPIB (peptidylprolyl isomerase B)
- SERPINE1 (serpin family E member 1)
- LGALS1 (galectin 1)
- ADM (adrenomedullin)
- PFN1 (profilin 1)
- TM4SF1 (transmembrane 4 L six family member 1)
- PTP4A2 (protein tyrosine phosphatase 4A2)
- CXCL8 (C-X-C motif chemokine ligand 8)
- DLG1 (discs large MAGUK scaffold protein 1)
- RPL15 (ribosomal protein L15)
